Set: GSE135391 Cold Young Mm BAT
Species: Homo sapiens
Database: Enrichr library Diabetes Perturbations GEO 2022
Study: GSE135391
Set type: genes differentially expressed in disease samples or models against controls
Resource: https://appyters.maayanlab.cloud/#/Gene_Expression_T2D_Signatures

Up-regulated or higher (208):
HVCN1, ZC4H2, DBP, TBC1D31, GPR152, MID1IP1, RBFOX2, BTBD8, IGFLR1, ANGPTL2, SH2D4A, PER3, CEP131, IFIT3, P2RX5, HLF, GPRC5C, SLC22A3, CHN1, GEMIN4, PARP16, GBP4, PLEKHH3, GZMA, SREBF1,
KBTBD13, CCDC142, ENKD1, FSD2, HPGD, HOXA9, CIMAP1C, IL17RE, HYAL1, BHLHE40, ABCD2, KANK2, CDK6, CD274, BAHCC1, TSPAN18, GRAP2, AMPD2, DGAT2, VEGFC, ESR1, DRAM1, GRIP1, BANK1, SOX12,
KLHL36, TAP1, MLPH, NDC1, KCNB1, KLHDC7A, EXOC3L2, RGMA, MBLAC2, CDC7, SLC51B, LRTM1, THRSP, TRIM21, ANGPTL1, KBTBD11, LRRC56, LST1, UBE2QL1, ADAMTS7, CC2D2A, RHBDL1, LMTK1, SLC25A48, LAMA4,
NLRX1, KIT, HPN, SHROOM1, ID2, SLC1A5, GPR87, TMEM179, MAP2K6, ANGPT1, PHLDA3, HCAR2, GYPC, FGF16, CXCL10, CHST15, STEAP4, ADAP1, WNT5A, TBC1D2B, PLEKHA6, CDKN2B, CDC42EP5, STAT5A, AP3M2,
NR3C2, POLR3G, RANBP3L, APOB, CRTAC1, SLC2A5, CD180, FIGN, PIK3R1, BRDT, CASP3, GRAMD1C, NOXO1, CD200, TTC36, MVD, RASL12, SLITRK6, HEPHL1, PPP1R3B, EPB41L2, LEP, TRPS1, SSPN, CDKN2C,
NTHL1, NAT1, PYGO1, SYCP2, PDGFC, GBP2, FAM110B, PPP1R3D, FANCG, IGFBP5, ANGEL1, FAM53B, ADORA1, FFAR2, RPS6KA1, MC3R, KISS1R, ACLY, FRK, RAP2B, ADRA1D, IKZF2, EFNA2, C1QTNF2, ENGASE,
FUT4, DIXDC1, P2RY14, SLC25A31, SGSH, GPRIN3, IGF1, MFSD12, TTYH2, SBK1, ACSS2, PTPN14, MARVELD1, LRRC55, APLNR, RFC3, CSPG4, ASCL1, CDCA3, P2RY13, CLEC7A, SLC16A7, CASP7, EEIG1, APLN,
ALB, AACS, SUSD5, S1PR5, HCAR1, CHDH, SNTB1, PNPLA3, SLAMF8, MOGAT2, RAB11FIP4, RCOR2, PTGES, ST3GAL4, PSMB9, POPDC2, SUCNR1, NR1H4, DUSP14, CDSN, SMOC1, PPP1R9A, GPR171, MED12L, ATG9B,
TNFSF10, OLIG1, CEBPA, SIX5, CCDC170, DNAJC28, ARAP1, GDF5
